Gene list: CPC006 HT29 6H-pj 34 hydrochloride-10.0
Species: Homo sapiens
Database: Enrichr library LINCS L1000 Chem Pert
Set type: genes differentially expressed after treatment with a drug or compound
Resource: https://clue.io/

Up-regulated or higher (16):
- APBA1 (amyloid beta precursor protein binding family A member 1)
- ARIH1 (ariadne RBR E3 ubiquitin protein ligase 1)
- BMP10 (bone morphogenetic protein 10)
- C1orf35 (chromosome 1 open reading frame 35)
- CLDN15 (claudin 15)
- CPN2 (carboxypeptidase N subunit 2)
- CYP51A1 (cytochrome P450 family 51 subfamily A member 1)
- DMWD (DM1 locus, WD repeat containing)
- EPHX2 (epoxide hydrolase 2)
- EPOR (erythropoietin receptor)
- IMPDH1 (inosine monophosphate dehydrogenase 1)
- KLHL26 (kelch like family member 26)
- PHKA1 (phosphorylase kinase regulatory subunit alpha 1)
- PIGF (phosphatidylinositol glycan anchor biosynthesis class F)
- SHTN1 (shootin 1)
- SLC14A2 (solute carrier family 14 member 2)

Down-regulated or lower (14):
ARHGAP25, ATP6V0E1, B3GALT1, BATF, CASP10, CCR9, CENPM, CIB2, FOXG1, HADHB, NALF2, NOS3, PTK2B, RAB11FIP2
